Set: prasugrel
Species: Homo sapiens
Database: Harmonizome dataset LINCS L1000 CMAP Chemical Perturbation Consensus Signatures
Set type: small molecule perturbation
Association: gene-small molecule associations by differential expression of gene following small molecule perturbation
Measurement: gene expression by L1000 assay

Increased expression (4):
MAMLD1, E2F2, ABHD6, HMG20B

Decreased expression (2):
- HS2ST1 (heparan sulfate 2-O-sulfotransferase 1)
- XPO7 (exportin 7)
